Organism: Homo sapiens
Source: Harmonizome dataset Tahoe Therapeutics Tahoe 100M Perturbation Atlas
Set type: drug perturbation
Association: gene-drug perturbation associations by differential expression of gene following drug perturbation
Measurement: gene expression by RNA-seq

Increased expression (100):
CD55 TPT1 RPS12 VIM RPS6 RPL37A RPS8 HERC4 PDLIM5 SQSTM1 RPS3 KYNU RPL26 COL8A1 MAP7 AGTPBP1 EEF2 FMNL2 RPL31 RACK1 SMAD2 CDH13 RPS23 RPS17 SH3KBP1
DPP10 RPS27 RPL9 PDE3A PLEKHA5 NTN4 PITPNC1 ATP2B1 P3H2 RPL12 EXT1 RPL37 CYP1B1 RPS2 XYLT1 RABGEF1 FNDC3A PM20D1 PDE4D COL5A2 ABL2 FNIP1 AUTS2 IMMP2L RPS29
ZEB2 SPTBN1 CUX1 RPS27A SMOC1 RPL36A EIF1 CD44 CLIP1 RPL34 RPL35A OXSR1 RPS19 NR3C1 RPS13 RPS25 NFX1 RPL7A SFTPA2 ENO1 RAD51B RPL19 AKAP13 ZFHX3 PDE1A
LRRFIP1 RPL4 LOC102724023 CHL1 DNAH14 RASAL2 RPL7 ANXA2 MYPN ZSWIM6 RPS16 ASTN2 LGALS3 RPLP0 SLC44A1 RAB31 RPL11 ARIH1 EIF4G3 SORBS2 SAMD4A DNER IGF1R RPL36 ERC1

Decreased expression (100):
- EFNA5 (ephrin A5)
- NAMPT (nicotinamide phosphoribosyltransferase)
- TMSB10 (thymosin beta 10)
- TXNRD1 (thioredoxin reductase 1)
- CXCL8 (C-X-C motif chemokine ligand 8)
- HSPA5 (heat shock protein family A (Hsp70) member 5)
- HSP90B1 (heat shock protein 90 beta family member 1)
- NRCAM (neuronal cell adhesion molecule)
- ASPH (aspartate beta-hydroxylase)
- SEMA3A (semaphorin 3A)
- CDH11 (cadherin 11)
- GRAMD1B (GRAM domain containing 1B)
- LIMCH1 (LIM and calponin homology domains 1)
- RTN4 (reticulon 4)
- TFPI2 (tissue factor pathway inhibitor 2)
- PTPN12 (protein tyrosine phosphatase non-receptor type 12)
- IGFBP3 (insulin like growth factor binding protein 3)
- ZC3HAV1 (zinc finger CCCH-type containing, antiviral 1)
- EPB41L3 (erythrocyte membrane protein band 4.1 like 3)
- PCBP3 (poly(rC) binding protein 3)
- HSPD1 (heat shock protein family D (Hsp60) member 1)
- NUCKS1 (nuclear casein kinase and cyclin dependent kinase substrate 1)
- CENPF (centromere protein F)
- ELL2 (elongation factor for RNA polymerase II 2)
- GPRC5A (G protein-coupled receptor class C group 5 member A)
- FTH1 (ferritin heavy chain 1)
- PTMA (prothymosin alpha)
- ERO1A (endoplasmic reticulum oxidoreductase 1 alpha)
- RBM39 (RNA binding motif protein 39)
- POLR2A (RNA polymerase II subunit A)
- MGAT5 (alpha-1,6-mannosylglycoprotein 6-beta-N-acetylglucosaminyltransferase)
- OGA (O-GlcNAcase)
- P4HB (prolyl 4-hydroxylase subunit beta)
- SLC39A8 (solute carrier family 39 member 8)
- RGS2 (regulator of G protein signaling 2)
- HNRNPA2B1 (heterogeneous nuclear ribonucleoprotein A2/B1)
- KMT2C (lysine methyltransferase 2C)
- ITGB1 (integrin subunit beta 1)
- LUC7L3 (LUC7 like 3 pre-mRNA splicing factor)
- TOP2A (DNA topoisomerase II alpha)
- ATP5F1B (ATP synthase F1 subunit beta)
- FN1 (fibronectin 1)
- MFF (mitochondrial fission factor)
- PTGR1 (prostaglandin reductase 1)
- BRWD3 (bromodomain and WD repeat domain containing 3)
- WDFY2 (WD repeat and FYVE domain containing 2)
- EIF4A1 (eukaryotic translation initiation factor 4A1)
- CRIM1 (cysteine rich transmembrane BMP regulator 1)
- NUP58 (nucleoporin 58)
- PRRC2C (proline rich coiled-coil 2C)
- GNAS (GNAS complex locus)
- MAP4K4 (mitogen-activated protein kinase kinase kinase kinase 4)
- PHLDA1 (pleckstrin homology like domain family A member 1)
- SCD (stearoyl-CoA desaturase)
- SPOCK1 (SPARC (osteonectin), cwcv and kazal like domains proteoglycan 1)
- MCL1 (MCL1 apoptosis regulator, BCL2 family member)
- PNISR (PNN interacting serine and arginine rich protein)
- SLC2A3 (solute carrier family 2 member 3)
- FNDC3B (fibronectin type III domain containing 3B)
- TRA2A (transformer 2 alpha homolog)
- ZNF292 (zinc finger protein 292)
- RBMS3 (RNA binding motif single stranded interacting protein 3)
- SPRED2 (sprouty related EVH1 domain containing 2)
- RBM25 (RNA binding motif protein 25)
- CXCL1 (C-X-C motif chemokine ligand 1)
- UBA6 (ubiquitin like modifier activating enzyme 6)
- EGR1 (early growth response 1)
- WDR45B (WD repeat domain 45B)
- PDGFA (platelet derived growth factor subunit A)
- CHD1L (chromodomain helicase DNA binding protein 1 like)
- PCBP2 (poly(rC) binding protein 2)
- SRGN (serglycin)
- FAM13A (family with sequence similarity 13 member A)
- PABPC1 (poly(A) binding protein cytoplasmic 1)
- TSC22D2 (TSC22 domain family member 2)
- MAP3K2 (mitogen-activated protein kinase kinase kinase 2)
- RTN1 (reticulon 1)
- PYGL (glycogen phosphorylase L)
- GOLGA4 (golgin A4)
- BIRC6 (baculoviral IAP repeat containing 6)
- SLF1 (SMC5/6 complex localization factor 1)
- AGFG1 (ArfGAP with FG repeats 1)
- TAX1BP1 (Tax1 binding protein 1)
- IGF2BP3 (insulin like growth factor 2 mRNA binding protein 3)
- NPAS2 (neuronal PAS domain protein 2)
- LAMB1 (laminin subunit beta 1)
- RAI1 (retinoic acid induced 1)
- TENT5A (terminal nucleotidyltransferase 5A)
- PDPK1 (3-phosphoinositide dependent protein kinase 1)
- YBX1 (Y-box binding protein 1)
- SPAG9 (sperm associated antigen 9)
- KMT2E (lysine methyltransferase 2E (inactive))
- ADAM9 (ADAM metallopeptidase domain 9)
- DIAPH3 (diaphanous related formin 3)
- PHF21A (PHD finger protein 21A)
- USP3 (ubiquitin specific peptidase 3)
- COL4A6 (collagen type IV alpha 6 chain)
- BTAF1 (B-TFIID TATA-box binding protein associated factor 1)
- NBAS (NBAS subunit of NRZ tethering complex)
- CCDC88A (coiled-coil and HOOK domain protein 88A)

Gene set: 9-ING-41_NCI-H460
9-ING-41 perturbation in NCI-H460 cell line (Tahoe Therapeutics)
